Gene list: IDI2
Species: Homo sapiens
Database: Harmonizome dataset LINCS L1000 CMAP CRISPR Knockout Consensus Signatures
Description: isopentenyl-diphosphate delta isomerase 2.  (NCBI Entrez Gene Database, 91734)
Link: https://ncbi.nlm.nih.gov/gene/91734
Set type: gene perturbation
Association: gene-gene associations by differential expression of gene A following perturbation of gene B
Measurement: gene expression by L1000 assay

Increased expression (248):
S100A9, TFPI2, S100A8, ADIRF, GNG11, HSPB1, POLR2D, H1-2, RNASE1, FGFR3, FTH1, GPX3, FXYD2, SLC3A1, ANXA1, TMT1A, TIMM22, DAPK1, S100A2, TFPI, PTGS2, FCGBP, HTRA1, MET, TYROBP,
FN1, PPP1R3C, NDUFB7, NT5E, TPSAB1, TM4SF1, JCHAIN, GNA11, KLF5, DEFB1, GSTM3, LCN2, PRKAR2B, DPP4, VAMP8, CASP10, F2RL1, CAV1, DEGS1, AKR1C3, ANXA4, SCN3A, FCER1G, CLEC3B, LSM5,
G0S2, ANPEP, NUTF2, FRZB, VNN1, ZNF423, KCTD12, ARHGAP29, SCAND1, ELN, PLAAT3, RXYLT1, CLEC2B, PCK1, AHR, LGALS2, MAOA, NDRG1, PTK2B, ARSL, CA12, MALL, CSTA, COBLL1, LYZ,
SAMSN1, NPTX2, RNASE6, ID4, XIC, BAD, VSIG4, FAM107A, AMIGO2, EMP3, BGN, TRAPPC2L, ISYNA1, CTSZ, ZSCAN18, KRT14, ASRGL1, SKAP2, PPP1R14B, CD14, NDUFS8, RBM47, RCBTB2, ADGRG6, GAS6,
MS4A4A, FIS1, AQP1, AREG, IL18, CCL20, ATP8B1, FPR1, STEAP1, EZR, LST1, FST, SCRG1, IGFBP1, ICAM2, ALOX5AP, INAVA, PXDC1, PERP, PRKCI, MZB1, S100A10, ALDH1A1, CXCL14, C1QA,
FCGR2B, MGLL, MMD, DMBT1, CPM, LPAR6, GUCY1A1, IPO13, EIF1AX, ZBTB20, TSPAN4, EPHX1, MRPL11, SRC, PLAAT4, SFN, RGL1, APOH, AKR1C1, PLK1, PECR, LYN, HSPA1A, PAPSS2, GUK1,
NFU1, TBC1D31, NDUFA6, SNRPG, CAV2, ACD, TMBIM4, AQP3, TMEM14B, CEBPD, MPZL2, RBM3, RGS5, SRGN, ANKRD11, MRPL28, TRAPPC6A, MXRA7, SHB, SLC4A2, SNF8, EHD2, FAIM, APOBEC3G, GUCY1B1,
TES, MEA1, UPP1, FGG, DCXR, PSMF1, LYPD1, C1QB, GPX4, SLC4A4, GADD45A, ACAN, ST6GAL1, PGLS, RAD21, WTAP, CAPZA2, POLR2L, CHIC2, ADGRF5, COA3, BLNK, PUDP, ITM2C, RIN2,
METTL5, MRPL13, COL1A2, SDC4, SC5D, MPC1, PBLD, SEH1L, GPRC5C, CRIM1, ST18, CTNND1, SPARCL1, CYRIB, CYBA, NARF, SOD2, BPHL, IFT25, PLS3, TAX1BP3, ALDH2, CFH, AEBP1, COL6A2,
RBBP8, WASL, THBS4, ERGIC3, SLC35F2, COXFA4L2, SLA, MRPL2, CA4, ACOX1, ACOT9, ADAM9, CPA3, LIMCH1, SDC1, TOB1, DAB2, PLPPR1, HGD, CYP51A1, NNAT, DOCK4, MBL2

Decreased expression (249):
BMP4, ADO, GRIA2, SFRP1, IRS2, TFF3, SYT1, TCN1, PAN2, TFF1, RAD23B, PTCH1, EGR2, CEMIP, MAGEA3, GREB1, SNAP25, CXCL12, TMEM158, LGALS3BP, SIAH2, MYBPC1, GABRP, CHGB, GCH1,
LGR5, FBXO11, OXTR, COL4A5, WASHC4, IKBKE, PLPP2, FXYD3, ELF5, CALB1, GALNT7, PLCB4, ADAM19, MSX1, STAT1, TNNC1, ACTB, ALCAM, TYRP1, ZDHHC6, CEACAM5, KDM5D, RET, KLK6, HACD1,
CRABP2, BMP7, GAS1, NELL2, NEBL, TARBP1, SRSF1, HLA-F, ENO3, COL11A1, VLDLR, TNC, VSNL1, SORD, TESC, SCG5, LEF1, SETD5, S100P, PLSCR3, BCL6, HEPH, EHD3, GNAS, L1CAM,
MME, ACTA1, TTN, DNAJA3, FKBP10, ERAP2, LRIG1, ADGRE1, CPS1, PDZRN3, FZD3, BEX3, TLE4, PRMT1, CREB3L1, SLC75A1, BACH2, PRAME, PPM1H, IER2, ADAMTS5, STX16, SLC2A10, HS2ST1, SLC19A2,
GOLGA8A, EEF1A2, SLC16A1, TCIM, ACADVL, MXI1, WNT5A, SLC39A14, FABP7, TIA1, GAD1, DUSP2, ADGRE5, CH25H, WDTC1, RPP38, AKAP11, ELAPOR1, GYPC, MSMB, CDC20, NTS, TENT5A, CSK, ZNF267,
ADAM12, SLC12A2, IRF1, BTBD3, NRBF2, NR2F1, LUM, TNFSF11, MMP11, NES, SRD5A1, PBX1, HNRNPA1, ADIPOR2, ROR2, PIP5K1B, GDE1, SMARCA1, RSRP1, NFE2L3, LYST, ZNF107, SHOX2, ODAM, ROPN1B,
TPP1, CENPE, SLC2A1, GALNT12, CADPS2, RBM23, IGF1, MKNK2, WNT4, MSRB2, GAB2, PIK3CD, OAS2, EIF1AY, ZC3H11A, STMN2, PEA15, UPF3B, DLK1, CST1, HLA-G, CLASRP, FOXN3, TAF1D, AMMECR1,
RCBTB1, KCNN2, RHOA, GPM6B, ANXA6, PLAGL2, HAND2-AS1, KIF1B, CYB5R2, IGFBP2, MYL2, TRIM22, CSRP3, MLANA, PRDX2, CAPN6, BEX1, ARID4A, VWA8, ZNF146, TMED9, CPOX, CEACAM1, MAB21L2, PODXL,
ALG13, MYH2, MAGEA12, CALCA, RALGDS, DST, MSLN, JARID2, NRCAM, TBX3, CARMIL1, SET, GCNT1, MAPKAPK2, SRPX, MS4A1, MACF1, GDI2, PSAT1, PRF1, ORAI3, PRP4K, RBM38, FOSL2, SLC5A6,
CD164, FGF13, MPO, USP7, LMCD1, EGR3, RELB, PIP4K2B, TSPAN8, HLA-C, EDNRB, KCNK3, PTH2R, APEX1, KBTBD11, COL10A1, SMPX, MT2A, NMD3, CD36, ISG20, CCR7, SELENBP1, PUM2
